Set: CPC001 PC3 6H-obaa-10.0
Species: Homo sapiens
Database: Enrichr library LINCS L1000 Chem Pert
Set type: genes differentially expressed after treatment with a drug or compound
Resource: https://clue.io/

Up-regulated or higher (56):
ZNRF4, KIF22, CTAG2, MTMR7, IFT74, MAP2K2, RPA1, DKK3, CEP76, SNHG20, BTF3P11, DECR1, ZZEF1, NPEPL1, PRDM16, MEIS3P1, ATP1B1, NCR3, PPFIBP2, ATP6V0A2, ZRSR2, DICER1, PLEKHH3, REEP4, ZP2,
CDK10, IMPG1, SEC63, TM4SF1, ZNF84, ZNF93, SFRP1, FAM162A, DNMT1, RREB1, ZNF839, ITCH, PPP1R14B, IGF1R, BRD3OS, RASA1, CUL9, IQSEC3, CYBB, ZZZ3, CYP2E1, ZNHIT1, MEAK7, HNRNPH2, KCNA2,
ATP2B3, ZPBP, KCNQ2, NBR1, WNT7A, POLR1HASP

Down-regulated or lower (13):
AHNAK, AP1M2, ARID5B, ATXN10, CADM4, CNTNAP1, ELOVL6, F11R, KYAT3, LDB3, MAPKAPK5-AS1, RFC2, TLR4
